# CPC008 A375 6H-kuc104126n-10.0

Organism: Homo sapiens
Source: Enrichr library LINCS L1000 Chem Pert
Set type: genes differentially expressed after treatment with a drug or compound
Resource: https://clue.io/

Up-regulated or higher (24):
- AK2 (adenylate kinase 2)
- ALDH3A1 (aldehyde dehydrogenase 3 family member A1)
- ALDOB (aldolase, fructose-bisphosphate B)
- ALOX5AP (arachidonate 5-lipoxygenase activating protein)
- ANKRD12 (ankyrin repeat domain 12)
- BMP7 (bone morphogenetic protein 7)
- BNC2 (basonuclin zinc finger protein 2)
- CAPRIN1 (cell cycle associated protein 1)
- CASKIN2 (CASK interacting protein 2)
- CD81 (CD81 molecule)
- CDHR1 (cadherin related family member 1)
- CLN3 (CLN3 lysosomal/endosomal transmembrane protein, battenin)
- CLN5 (CLN5 lysosomal BMP synthase)
- EP300 (EP300 lysine acetyltransferase)
- ERLIN1 (ER lipid raft associated 1)
- ITGB3 (integrin subunit beta 3)
- KCND3 (potassium voltage-gated channel subfamily D member 3)
- METTL4 (methyltransferase 4, N6-adenosine)
- NOC2L (NOC2 like nucleolar associated transcriptional repressor)
- PMPCA (peptidase, mitochondrial processing subunit alpha)
- PTK2B (protein tyrosine kinase 2 beta)
- RPAP1 (RNA polymerase II associated protein 1)
- SYNGR3 (synaptogyrin 3)
- XPNPEP2 (X-prolyl aminopeptidase 2)

Down-regulated or lower (9):
ARID1A CLPTM1 GM2A HTR2C HTR3A PDE4DIP PPFIBP2 PPIA ZNF646
